Organism: Homo sapiens
Source: Enrichr library LINCS L1000 Chem Pert
Set type: genes differentially expressed after treatment with a drug or compound
Resource: https://clue.io/

Up-regulated or higher (152):
ABCA5, ACKR3, ADCY9, AKR1C1, AKR1C2, ALDOC, ARMCX3, ATP1A2, BNIP3L, BRD2, BTG1, C14orf132, CALCOCO1, CAP1, CCNG2, CDKN1A, CDKN1C, CEP350, CFB, CLIC5, CSTB, CTSA, CYFIP2, CYLD, CYP1B1,
DDX3Y, DNAJB2, DSP, EIF1AY, ERBB3, FAM50A, FBXO21, FDFT1, FKBP1B, FOXD1, FOXN3, FOXO4, G6PD, GABARAPL1, GABARAPL2, GLUL, GNB5, GOLGA8H, GPR137B, GRAMD2B, GSN, GULP1, H1-2, H2AC11, H2AC25,
H2AC6, H2BC21, H2BC4, H2BC5, H2BC7, H3C10, HBP1, HECA, HERPUD1, HLA-E, HMGCS1, HSPA1A, IDI1, IDS, IFI27, IFI6, IGF1R, INSIG1, IRF7, ISG15, ISG20, JARID2, KDM3A, KIF2C, KLHL24,
KTN1, LGMN, LPIN1, LSS, MAF, MAGED2, MAP1LC3B, MKRN1, MSMO1, MT1X, MTSS1, MVP, MXI1, NBPF10, NCK2, NDRG1, NEDD4L, NEU1, NOTCH2NLA, NPC2, OPTN, ORAI3, P4HA2, PBXIP1, PDPK1,
PEG10, PIEZO2, PINK1, PLCG2, PLK2, PLPP3, POLD4, POR, PRAF2, PROM1, RAB5B, RAB9A, RABAC1, RB1CC1, RHOQ, RPS4Y1, RRAGC, RRBP1, RSRP1, RUBCN, RYBP, SAT1, SCD, SCPEP1, SELENOP,
SKAP2, SLC25A4, SLC30A1, SNX2, SQLE, SQSTM1, STX7, STXBP1, SULT1A1, TCFL5, TNFSF10, TPP1, TPST2, TRIM2, TSC22D3, TUBA1A, TUBB2A, USP9X, VAT1, VLDLR, WBP1L, WDR19, WDR45, WDTC1, WIPI1,
YPEL5, ZKSCAN1

Down-regulated or lower (205):
KCNN4, MMP7, CHEK2, PYCR1, TSPAN6, IPO5, MRPL16, POSTN, IFRD2, RUVBL1, FOSL1, TRAP1, LDHB, COL3A1, MRPL15, MCM10, IARS1, NME1, RFC3, RANBP1, PRMT1, RPP40, TCERG1, BIRC5, TMPO,
NPM1, RRM1, LTF, RRS1, RFC5, SLC35F2, EREG, CHEK1, SCUBE2, UMPS, SLC19A1, PCLAF, SEH1L, VRK1, PPIF, DTL, SRM, NIP7, TMEM176A, TMEM97, MCM4, RAD51AP1, GINS2, IGLL1, HSPA8,
TACC3, FABP5, SNRPF, LMNB1, PRIM1, DKK1, HES1, DCTD, WDR12, TMX2, GNL3, RFC4, ASF1B, EXOSC2, PDSS1, SKP2, TFAM, APEX1, MELK, KRT18, MYC, CDC6, FOXM1, SYNCRIP, TYMS,
FHL2, TIPIN, IGFBP2, ANP32B, CDC45, SUV39H1, ARHGDIB, DUT, EXO1, ZWINT, NME4, CSE1L, PBK, PTGS2, MCM3, JADE2, NUSAP1, CRYZ, LOXL1, GINS1, CTNND1, PRPF4, XIST, UBE2C, PPARG,
HLA-DQA1, SMC2, CXCL14, PLBD1, MCAM, FBL, EMG1, SMAD1, NUP155, TMEM176B, PLK1, HLA-DQB1, PA2G4, TRIP13, MCM6, ADORA2B, RBBP8, BRIX1, MAL, POLE3, DDX10, MCM2, ENC1, PARP2, SNRPB,
RRM2, PFAS, NCAPD3, NOP56, WDR3, ANP32A, LOC100505650, CXCL10, RAD51, ATF5, ABCE1, MRPL3, TSR1, PLAT, BZW2, SHCBP1, NPM3, TOP2A, C1QBP, CD200, ANXA1, ATIC, EIF4E, IGL, ANPEP,
MYLK, EIF2S1, NOP16, KRT7, BOP1, ODC1, RPIA, CTPS1, NDC1, SERPINA1, ARHGDIA, FANCI, LYZ, CENPU, CDC25A, MCM5, MAD2L1, SNRPE, ZDHHC6, SMAGP, TPSAB1, SNRPD1, PAICS, CXCL9, MTHFD1,
KIF15, NETO2, TMEM109, SPARC, PRKACB, CXCL11, DNAJC9, NOLC1, DKC1, TMEM158, CCNA2, AURKA, CKS1B, DCTPP1, HMGCS2, TSPAN8, CDK1, HNRNPAB, MYBL2, NHP2, STEAP1, FEN1, EXOSC8, MCM7, COL1A2,
BRCA1, DPH2, HMGB2, LMNB2, MRTO4

Set: LJP005 HT29 24H-TG-101348-10
